Organism: Homo sapiens
Source: Enrichr library LINCS L1000 Chem Pert
Set type: genes differentially expressed after treatment with a drug or compound
Resource: https://clue.io/

Up-regulated or higher (37):
- ACSF2 (acyl-CoA synthetase family member 2)
- AGO2 (argonaute RISC catalytic component 2)
- AKAP13 (A-kinase anchoring protein 13)
- AKR1C1 (aldo-keto reductase family 1 member C1)
- AKR1C3 (aldo-keto reductase family 1 member C3)
- ARHGAP28 (Rho GTPase activating protein 28)
- ARID5B (AT-rich interaction domain 5B)
- ASS1 (argininosuccinate synthase 1)
- ATP2B4 (ATPase plasma membrane Ca2+ transporting 4)
- BCKDK (branched chain keto acid dehydrogenase kinase)
- CA12 (carbonic anhydrase 12)
- CASP10 (caspase 10)
- CAV2 (caveolin 2)
- CBFA2T2 (CBFA2/RUNX1 partner transcriptional co-repressor 2)
- CCNA2 (cyclin A2)
- CDC14A (cell division cycle 14A)
- CDC14B (cell division cycle 14B)
- CENPN (centromere protein N)
- CRISP1 (cysteine rich secretory protein 1)
- CYLD (CYLD lysine 63 deubiquitinase)
- DNAJC6 (DnaJ heat shock protein family (Hsp40) member C6)
- DSG2 (desmoglein 2)
- FOXF1 (forkhead box F1)
- GAPVD1 (GTPase activating protein and VPS9 domains 1)
- GTF2H2B (general transcription factor IIH subunit 2B (pseudogene))
- IGLV6-57 (immunoglobulin lambda variable 6-57)
- INE1 (inactivation escape 1)
- KCND3 (potassium voltage-gated channel subfamily D member 3)
- NAXD (NAD(P)HX dehydratase)
- NOTCH1 (notch receptor 1)
- PGGT1B (protein geranylgeranyltransferase type I subunit beta)
- PKIG (cAMP-dependent protein kinase inhibitor gamma)
- PTGDR (prostaglandin D2 receptor)
- SLC19A4P (solute carrier family 19 member 4, pseudogene)
- STX1A (syntaxin 1A)
- SYK (spleen associated tyrosine kinase)
- XBP1 (X-box binding protein 1)

Down-regulated or lower (14):
- ATXN2L (ataxin 2 like)
- MLLT11 (MLLT11 transcription factor 7 cofactor)
- ZSCAN16 (zinc finger and SCAN domain containing 16)
- ACOX1 (acyl-CoA oxidase 1)
- PTPRF (protein tyrosine phosphatase receptor type F)
- ANO10 (anoctamin 10)
- NRIP3 (nuclear receptor interacting protein 3)
- IGFALS (insulin like growth factor binding protein acid labile subunit)
- ICAM3 (intercellular adhesion molecule 3)
- POLD4 (DNA polymerase delta 4, accessory subunit)
- ZNF148 (zinc finger protein 148)
- FKBP4 (FKBP prolyl isomerase 4)
- ANK2 (ankyrin 2)
- PEX11A (peroxisomal biogenesis factor 11 alpha)

Set: CPC004 VCAP 6H-wortmannin-10.0
